CPC019 MCF7 6H-BRD-K08448573-10.0
Homo sapiens, Enrichr library LINCS L1000 Chem Pert

Set type: genes differentially expressed after treatment with a drug or compound
Resource: https://clue.io/

Up-regulated or higher (94):
ABI2 ABR ACTG1 ACTL7A ADAMTS7 ADCY2 ADCYAP1 ADH5 AGO2 ALDH3A2 APBA1 ARID4B ASRGL1 ASS1 BCAT2 BLOC1S1 C11orf71 C2CD5 CACNG5 CACYBP CAPN9 CARMIL1 CAT CBLL1 CCDC92
CCL25 CD33 CD55 CDC20 CDH3 CEP68 CEP76 CFH CLCA2 CLU CNPY3 CPA4 CPD CROCC CTSL CYLD CYP2E1 CYP2W1 DCAF10 DNAH9 DPT EHD1 ELAC2 ENSA ENTREP3
EPOR ERG FAM53B FBXL12 FCGR2A GOLGA2 GPD2 GRID2 GRIK1 GYS1 HESX1 HSD17B11 IGF1R IL6ST ITCH ITGA4 MAIP1 MIA2 MVB12B NAXD NOTCH1 NPEPL1 NPHP4 OLFML2B PAX4
PKP3 PLCE1 POU4F2 PRCP PRKAG2 PTK2B RAD50 REEP4 SKIC2 SLC27A3 SMNDC1 SNCA TRIM13 UBQLN2 UNC93B1 ZNF839 ZNRF4 ZRSR2 ZWINT

Down-regulated or lower (20):
WASF3, LILRA2, AICDA, APOOL, FKBP4, ASGR1, AK2, L1CAM, LIG3, TUBB6, QTGAL, VIPAS39, PIGF, FKBP14, ABHD2, COPS8, ZNF451, FAM234B, DNAH9, CLN5
